Organism: Rattus norvegicus
Source: Enrichr library DrugMatrix
Set type: genes differentially expressed in rat or human cells and tissues after a compound
Resource: https://ntp.niehs.nih.gov/drugmatrix/

Up-regulated or higher (310):
Abcc2, Abcf1, Abcf2, Abhd2, Acaa2, Acox1, Acsl4, Acta1, Acy1, Adh1c, Adm, Adprs, Afg3l2, Akr1a1, Amigo3, Ap1ar, Ap2m1, Arih1, Arl8a, Arl8b, Asns, Atf3, Atg101, Atosb, Atp1b3,
Atp6ap2, Atp6v0b, Atp6v1a, Atp6v1c1, Atp6v1f, Atp6v1h, Axin1, Azi2, B3GNT1, B4galt1, Bag3, Bax, Baz1a, Brd2, Bri3, Btg3, C17h6orf62-ps1, C1h9orf85, Cacybp, Cc2d1b, Ccdc22, Ccdc86, Ccng1, Cd63, Cdk20,
Cdkn1a, Cfl1, Chac1, Chchd4, Chka, Chkb, Chordc1, Cisd1, Cnn3, Cnppd1, Commd6, Commd9, Cox5a, Cpeb4, Creg1, Creld2, Cryab, Cstb, Ctsd, Ctsl, Cxcl10, Degs1, Dennd5a, Dgat2, Dnajb9,
Dnajc3, Dnase2b, Dohh, Dot1l, Dpm2, Dusp5, Eif2s1, Eif2s2, Eif3g, Eif4ebp1, Erlin1, Etf1, Fabp7, Fads3, Fam76a, Fbxl3, Fbxo6, Fen1, Fkbp1a, Flna, Fmo5, Fosl1, Fth1, G0s2, G6pd,
Gabarap, Gadd45a, Gars1, Gclm, Gdf15, Gfer, Glmp, Golga4, Gpbp1, Gpnmb, Grn, Gsr, Gsta2, Gstp1, Gtpbp2, Hadhb, Hbs1l, Herpud1, Hexa, Hif1a, Hip1r, Hmox1, Hnrnpf, Hsd3b7, Hspa5,
Hspa8, Hspb8, Hspbap1, Hspe1, Iah1, Ifrd1, Ifrd2, Impact, Isg20l1, Isyna1, Jpt2, Jtb, Kansl2, Kcna2, Kctd6, Klf4, Kti12, Lamtor1, Lamtor3, Lcn2, Ldha, Litaf, Lmbrd1, LOC103690178, Lrrfip2,
Lypla1, Maml3, Manf, Map2k1, Map4k4, Mapk6, Mat2b, Mogs, Mrto4, Msmo1, Mthfd2, Mtor, Ndel1, Ndrg1, Nedd4l, Nme6, Nol8, Nop58, Npc2, Npm1, Nr0b2, Ntmt1, Nudc, Nup153, Nup54,
Nupr1, Odc1, Osbp, Osbpl9, Oser1, Osgin1, Pacsin2, Pcna, Pdcd2, Pdia4, Pdk4, Pdrg1, Pelo, Pgrmc1, Phlda1, Phlda3, Pip4k2c, Pip4p1, Pitpnb, Pitrm1, Plin3, Plk2, Plpp5, Pmm2, Pnpla2,
Polr3d, Ppm1b, Ppp1r15a, Ppp1r3c, Prdx1, Psat1, Psmc4, Psmd2, Psmd9, Psme3, Rab11fip5, Rab24, Rab5a, Rab6a, Rack1, Ran, Rassf5, Rbpms2, Rexo2, RGD1565157, Rheb, Rhoa, Rnasek, Rnf185, Rnh1,
Rnps1, Rpl10, Rpl39, Rps17, Rps6, Sars1, Scnm1, Sdcbp, Sdf2l1, Sec22b, Secisbp2l, Serp1, Sertad1, Sgta, Skap2, Slc16a1, Slc16a6, Slc20a1, Slc25a33, Slc38a2, Slc3a2, Slc48a1, Slc6a9, Slc7a1, Slc7a5,
Smad4, Smim14, Snrnp27, Spsb1, Srxn1, Stk10, Stmn1, Taf6l, Taldo1, Tatdn2, Tbce, Tcp11l2, Tecpr1, Timm10, Tln1, Tmbim6, Tmem141, Tmem150a, Tmem222, Tnfrsf12a, Tollip, Tor1aip1, Tpp1, Tprg1l, Trir,
Txndc12, Uap1l1, Ube2b, Ube2f, Ube2g2, Ube3c, Ubqln1, Ugcg, Ugdh, Usf2, Uso1, Usp14, Vac14, Vdac2, Vegfb, Vps11, Vps26a, Wars1, Washc2c, Wdr12, Wdr45, Xpo1, Yae1, Yars1, Ybx1,
Ybx3, Yju2b, Ywhag, Zc3h10, Zfp330, Zfp36, Zfp598, Zranb2, Zswim8, Zwint

Down-regulated or lower (290):
Uqcrh Cxcl1 Ppp2cb Cyp3a23-3a1 Rpl10a Babam2 Rpl23 Cyp3a18 Apoa1 Hmgn3 UGT1A6 Lsr RGD1564906 Eif4e2 Wbp1l Mif Hikeshi Hmgn1 Slc22a1 Atp5mc1 Manba St3gal6 Ostf1 Pnrc1 Asgr1
Pttg1ip Cp Coa5 Ppfibp1 Insig2 Plbd2 Cpne3 Nipsnap3a Psme2 Mrpl16 Irf2bpl Pkp2 Dync1i2 Mrfap1 Tmem223 Cd1d1 Ankrd13c Bsg Cyp26b1 Tubb5 Wdr1 Wdr18 Cxcl11 Serpinb9 Vmp1
Nap1l4 Gstt3 Sult1e1 Psma4 Rbp1 Tmem176a Churc1 Tbca Cd302 Pts Srd5a1 Snw1 Slc4a4 Egln1 Lyplal1 Dars1 Serpina3n Pgap6 Irf1 Tsc22d1 Swi5 Mrps33 Cyp2e1 Apoc1 Skic8
Smpd1 Rnls Phb2 Plat Glul Enc1 Apcs C4bpb Sptbn1 C13h1orf115 Pnp Bola1 Palm2akap2 Carhsp1 Pcbp1 Cd14 Rnase4 Tpm4 LOC100125365 Gbe1 Lurap1l Rrp7a HSD3B Mtarc2 Tacr1
Atp5f1d Pck1 Bnip3l Apoa5 Lhpp Zfp36l1 Mrps35 Hnrnpa1 Cpb2 Fabp1 Ssr2 Furin Serpina3c Psmb10 Uqcrc2 Usp5 Pigr Ndufb8 Urah Itih3 Sh3bgr Atp5mc3 LOC100910973 Slc22a18 Popdc2
Micos10 Acta2 Copb2 Mrpl28 C2 Cd276 Tmed9 Park7 Znrf1 Hp Sft2d2 Tsen34 Xpo7 Pacsin3 Nrep Arl6 Bcas2 Itm2c Slc16a3 Rps11 Comt Psmb9 Ca3 Hrg Prps1
Gda Cxcl9 Ccn2 Gnb1 Psme1 Selenbp1 Agrn Pkig Ccl2 Copz1 Avpr1a Gstm1 Wfdc2 Ndufb11 Mpc1 Selenop Sod1 Ndufb10 Tmem183a S100a16 Stap2 Pon1 Rps20 Apoe Mrpl43
Aasdhppt Rab17 Rtl8a Hnrnpk Rpsa Psma6 Ei24 Zfhx4 Dio3 Pecr Atp5pb Pkdcc Lgals3 Anp32a Ak3 Bkgd Selenow Cnp Tes Tram1 Pawr Pah Nsdhl Stat3 Spp2
Apoa2 Auh Cr1l Cideb Cyp2c22 Ndufb5 Sod2 Ndufa3 Pdlim1 Ethe1 Alb Lman1 Dlc1 Sec11a Ptgr1 Calm3 Cops9 Snrpel1 Aldh3a2 Perp Rhoc Sox4 Arhgap8 Rarres2 Pgam1
Atp5f1a Ninj1 Rbis Pfdn5 Nedd4 Egln3 Net1 Mrps14 Tgm2 Rpl12 Cavin3 Serping1 Rraga Nek6 Cyp1a2 Dnpep Cdc50a C9 Calm2 Kat2b Pdk1 Vtn Serpina10 Cxxc5 Sorbs2
Tagln2 Tm4sf4 Ndufa5 Mfge8 Akr7a3 Slc40a1 Atp5mc2 Ugp2 Cdh17 Atp5f1c Pmpca Fam162a Ebpl Selenof Emc10 Cldn3 Myadm Abhd17c Tomm22 Cxcl16 Mrps12 Ubl3 Tspan3 Mal2 Arl6ip5
Cdh1 Khk Fbxo7 Arf4 Vps9d1 Hadh Txn1 Ldhal1 Mrps23 Adtrp Cyb5a Psmc1 Cyp2c6 Depp1 F10

Gene list: Pantoprazole-650 uM in DMSO-Rat-Primary rat hepatocytes-0.67d
